# acenocoumarol-7232

Organism: Homo sapiens
Source: Harmonizome dataset CMAP Signatures of Differentially Expressed Genes for Small Molecules
Set type: small molecule perturbation
Association: gene-small molecule associations by differential expression of gene following small molecule perturbation
Measurement: gene expression by microarray

Increased expression (99):
BTRC, ARTN, CPD, CRELD1, UBE2J1, IBA57, IGHA1, LEFTY2, PLCD1, CD44, H1-6, BLTP1, OLFML3, IFT122, SLC48A1, TDRD3, EPM2A, SORT1, HSD17B3, PGAP3, MIR9-1HG, ZNF415, YIF1B, DNAJB5, BHLHE40,
NOL10, CSF1, BTF3P11, DSC3, PCDHA6, PRTN3, UPK2, FKBP15, KITLG, MDM2, CTAG2, PDGFA, DUSP1, ABCC4, ARL4C, ANKRD12, CNOT3, ICAM1, BAZ1B, FGFR2, SLCO4C1, PEX5, FHL1, AOAH, UBTD1,
NFKB2, PHOX2B, PRB1, MID1, IFIT5, MIIP, CA4, TMEM63A, ATF5, CACYBP, IFI6, PCDHGC3, USP34, PLK4, QPCTL, INS, SCN8A, RNF19B, RASL11B, NEK1, CYBB, TAF4B, ZFHX4, ELP6, SRRT,
TNK2, SLC35E2A, JHY, FRY, SRPRA, TMEM212, PCDHA5, BCL11B, STYK1, TMEM259, PGGHG, DLX4, VN1R1, BTD, GPR137, NF1, HNMT, HS3ST3A1, GABBR2, TPM1, FKBP10, APBB2, MAP9, BCL3

Decreased expression (100):
CLCF1, MAN2C1, C6orf47, AXIN1, IFNA14, MAB21L4, ABHD14A, PIK3R2, BRPF1, ZNF767P, ZNF141, DCUN1D2, C14orf132, DNM1, IGF2BP2, IRF6, GTF2A1, CWC25, SLC35C1, MAGI1, CLCN5, MRPL44, ZBTB48, IL4R, CEP162,
ZNF492, ARHGEF6, PDE12, ITGA5, CLSPN, SKA1, CDR2L, RAB11FIP5, CRYBG3, STARD3, ZNF14, MXD3, FBXW12, ARSB, GRWD1, MRNIP, GUSBP3, KAT2A, KLHL25, CAMTA2, ERCC4, TEP1, CGREF1, CHMP6, DPYSL2,
DUSP2, PADI1, TRPC4AP, ACTR8, SLC12A9, NBAS, THNSL1, CHKB, ZNF16, THBS3, EPB41L5, CAPN15, ALPK1, BFSP1, WDR62, LOC257152, MCMBP, GINS4, ZNF652, INF2, TIGD6, TRIM16, ARL15, SALL2, NRSN2,
ZNF480, WDR4, ZNF573, KIF16B, FHOD1, ERN2, CST6, GFPT2, PCDHGB5, NOTCH1, RPL23AP32, NALF2, TUT1, ARHGEF5, ZNF611, H2AC14, ABHD18, OSMR, PIGL, SCAI, CLSTN2, MAP3K6, OGFRL1, RGP1, MANBA
